# CPC007 HT29 24H-mls-0412059-10.0

Organism: Homo sapiens
Source: Enrichr library LINCS L1000 Chem Pert
Set type: genes differentially expressed after treatment with a drug or compound
Resource: https://clue.io/

Up-regulated or higher (41):
- ADAR (adenosine deaminase RNA specific)
- ALG12 (ALG12 alpha-1,6-mannosyltransferase)
- ATG3 (autophagy related 3)
- ATP5MJ (ATP synthase membrane subunit j)
- ATP8A2 (ATPase phospholipid transporting 8A2)
- BMP15 (bone morphogenetic protein 15)
- CD24 (CD24 molecule)
- CGGBP1 (CGG triplet repeat binding protein 1)
- CHD7 (chromodomain helicase DNA binding protein 7)
- CLN3 (CLN3 lysosomal/endosomal transmembrane protein, battenin)
- CLN8 (CLN8 transmembrane ER and ERGIC protein)
- COL10A1 (collagen type X alpha 1 chain)
- DAPK1 (death associated protein kinase 1)
- DBH (dopamine beta-hydroxylase)
- DR1 (down-regulator of transcription 1)
- DTNA (dystrobrevin alpha)
- EBLN2 (endogenous Bornavirus like nucleoprotein 2)
- FAM153A (family with sequence similarity 153 member A)
- HAVCR1 (hepatitis A virus cellular receptor 1)
- HNRNPR (heterogeneous nuclear ribonucleoprotein R)
- HTR1B (5-hydroxytryptamine receptor 1B)
- HTR5A (5-hydroxytryptamine receptor 5A)
- HTT (huntingtin)
- ICA1 (islet cell autoantigen 1)
- IL17RC (interleukin 17 receptor C)
- IMPDH1 (inosine monophosphate dehydrogenase 1)
- LAMB4 (laminin subunit beta 4)
- NCAPD2 (non-SMC condensin I complex subunit D2)
- NUP188 (nucleoporin 188)
- OR10J1 (olfactory receptor family 10 subfamily J member 1)
- PPFIBP2 (PPFIB scaffold protein 2)
- PPIA (peptidylprolyl isomerase A)
- PRAMEF11 (PRAME family member 11)
- PRDM10 (PR/SET domain 10)
- PRDM16 (PR/SET domain 16)
- RENBP (renin binding protein)
- SMC4 (structural maintenance of chromosomes 4)
- TAF4 (TATA-box binding protein associated factor 4)
- TBC1D1 (TBC1 domain family member 1)
- TCF21 (transcription factor 21)
- TLE6 (TLE family member 6, subcortical maternal complex member)

Down-regulated or lower (39):
- ABHD2 (abhydrolase domain containing 2, acylglycerol lipase)
- PAGR1 (PAXIP1 associated glutamate rich protein 1)
- CEP135 (centrosomal protein 135)
- HIF3A (hypoxia inducible factor 3 subunit alpha)
- ZNF783 (zinc finger protein 783)
- PLEKHH3 (pleckstrin homology, MyTH4 and FERM domain containing H3)
- KDSR (3-ketodihydrosphingosine reductase)
- ASGR2 (asialoglycoprotein receptor 2)
- ADRA1A (adrenoceptor alpha 1A)
- GAPDH (glyceraldehyde-3-phosphate dehydrogenase)
- VIPAS39 (VPS33B interacting protein, apical-basolateral polarity regulator, spe-39 homolog)
- IFI16 (interferon gamma inducible protein 16)
- CACNA1A (calcium voltage-gated channel subunit alpha1 A)
- FGA (fibrinogen alpha chain)
- CAPZB (capping actin protein of muscle Z-line subunit beta)
- AKR1C1 (aldo-keto reductase family 1 member C1)
- ZNHIT6 (zinc finger HIT-type containing 6)
- CDC5L (cell division cycle 5 like)
- AASS (aminoadipate-semialdehyde synthase)
- BHMT2 (betaine--homocysteine S-methyltransferase 2)
- ABI2 (abl interactor 2)
- APOC4 (apolipoprotein C4)
- HDGFL3 (HDGF like 3)
- FOXG1 (forkhead box G1)
- AHNAK (AHNAK nucleoprotein)
- HNF4A (hepatocyte nuclear factor 4 alpha)
- CPNE6 (copine 6)
- ZKSCAN5 (zinc finger with KRAB and SCAN domains 5)
- ADAP1 (ArfGAP with dual PH domains 1)
- ZNHIT2 (zinc finger HIT-type containing 2)
- LOC644450
- CLDN18 (claudin 18)
- CCKBR (cholecystokinin B receptor)
- ATP6AP2 (ATPase H+ transporting accessory protein 2)
- GPR65 (G protein-coupled receptor 65)
- AGL (amylo-alpha-1,6-glucosidase and 4-alpha-glucanotransferase)
- IL16 (interleukin 16)
- CX3CL1 (C-X3-C motif chemokine ligand 1)
- CFLAR (CASP8 and FADD like apoptosis regulator)
